Organism: Homo sapiens
Source: Harmonizome dataset Carcinogenome Chemical Perturbation Carcinogenicity Signatures
Set type: small molecule perturbation
Association: gene-small molecule perturbation associations by differential expression of gene following small molecule perturbation
Measurement: gene expression by L1000 assay

Increased expression (20):
AMDHD2, ABCC5, CXCL2, CARMIL1, PNKP, CHN1, ANO1, PPARG, DIPK1A, MAP7, GSTZ1, PRKCH, LUM, ZNF589, FAM50A, BIRC2, TGFBR2, SRPX, CHEK2, CNPY3

Decreased expression (13):
- SLC7A5 (solute carrier family 7 member 5)
- ZNF586 (zinc finger protein 586)
- HMGCS1 (3-hydroxy-3-methylglutaryl-CoA synthase 1)
- CDC20 (cell division cycle 20)
- IARS2 (isoleucyl-tRNA synthetase 2, mitochondrial)
- CCNB2 (cyclin B2)
- BUB1B (BUB1 mitotic checkpoint serine/threonine kinase B)
- ADI1 (acireductone dioxygenase 1)
- NRIP1 (nuclear receptor interacting protein 1)
- TCTN1 (tectonic family member 1)
- ID2 (inhibitor of DNA binding 2)
- KLHDC2 (kelch domain containing 2)
- NLRX1 (NLR family member X1)

Gene list: CRCGN014_HEPG2_24H:K17
o,o-dimethyl s-[(4-oxo-1,2,3-benzotriazin-3(4h)-yl)methyl] dithiophosphate 21.2 um perturbation at 24 h in HEPG2 (Carcinogenome)
